BRD-K56588599
Homo sapiens, Harmonizome dataset LINCS L1000 CMAP Chemical Perturbation Consensus Signatures

Set type: small molecule perturbation
Association: gene-small molecule associations by differential expression of gene following small molecule perturbation
Measurement: gene expression by L1000 assay

Increased expression (171):
VTI1B, NUP107, PLTP, PIGB, GALNT12, RXYLT1, MSRA, CEBPD, PDLIM4, MSANTD2, SLC25A40, CSGALNACT1, NAE1, IFT52, RNF170, ABHD18, SPP1, RMND1, NAGLU, SF3B5, GLMN, GDE1, NELFCD, FOLR2, ADGRL3,
CCL13, ATP5MG, SLC12A3, GINS2, RBM17, MGAT4A, PHLDB1, PRMT2, MXRA8, GJA4, NIPSNAP2, LILRB4, CEP43, POLE2, METTL8, SNCAIP, KLRC3, METTL9, SLC22A6, TDP1, NMB, ACP5, ZNF426, ELOB, PRKAR2A,
NPEPPS, PPA2, ZNF430, LDHB, CCL17, PRIM1, GNG5, UCHL1, PCLAF, BARD1, TEFM, NEIL3, AMD1, TSPYL4, UNKL, SALL2, TZMP1, SEPHS1, CDKN2C, ATP5MC3, PSMB5, TGFBR3, IFT81, MARCHF7, UQCRC2,
SDHB, KRT10, CDKAL1, RIN2, ARMC1, SLC4A4, PSMD11, SAXO6, CATSPERB, CCL18, CPEB1, NUBPL, DIXDC1, PDSS1, PLCG1, SOBP, PSMD14, ZNF107, RPS14P3, HDDC2, GSTM4, TINF2, MCM9, LAMA1, ZNF43,
GINS1, RANBP1, PIGH, MGST3, CSPG5, HNRNPF, AGK, FOXG1, SFRP1, RPP14, HMGA2, PFDN1, POLR3K, GTPBP8, TREM2, TCIM, SLC25A12, REPS1, CCL22, MAPRE1, GPHN, SEMA6A, SMC2, ARL5A, NME4,
PCDHB3, KLHL23, DCK, ZNF551, CRYZL1, BEX1, UQCRFS1, SLIRP, MTCH2, DCTN2, ZMYND11, CA8, PLD1, MITF, CHAF1B, UBA3, ABCB7, NDUFB2, TMEM135, CNPY2, SLC35E3, WEE1, SKIC8, E2F5, PHACTR2,
CD40, MS4A4A, RBBP7, METTL17, KCNJ16, AUH, TEX10, CDKN3, NDUFS3, CHEK1, C11orf21, SLC22A5, PRPSAP2, NCAPG2, ALOX5AP, KIR3DL1, SLC26A10P, MAPK10, CREBZF, RPL23AP32, DBR1

Decreased expression (216):
FUT1, CBS, PRKACA, VTN, C6, SERPINC1, UFM1, SARS1, PON1, CHST15, GADD45A, TBC1D8, AKR1C4, CYP3A7, C8G, F2, HAO1, UGGT1, ASGR2, AGXT, TDO2, SERPIND1, CPB2, C8A, ADH1A,
PRR15L, F9, C8B, APCS, CAMSAP2, ITIH1, APOC3, CHAC1, CFHR4, ATP8A2, TFR2, CYP2D7, ANGPTL3, MAT1A, KNG1, CDH13, CFHR5, C5, SMPX, SOCS2, AADAC, HMBOX1, GFOD1, KDM6B, AHSG,
F13B, MBL2, TRIB3, TES, CFHR2, ASGR1, F12, C4BPA, HPR, PLG, PROC, CFP, APOH, SLCO1B1, ZBTB18, CNPY3, AMBP, TFAP2A, RRBP1, TGM3, CLPB, CD19, SUSD4, GABRA3, ZDHHC8BP,
ASCC3, UGT2B4, HSPB3, FETUB, SRD5A1, NTRK1, H2AP, TSN, PRKCI, ULK1, CYP2C8, ATG3, CNOT3, SLC6A9, THSD4, TTR, NOL3, TCP11L1, OTC, DOCK5, NRG1, DPP4, MID1IP1, ANGPTL8, SLC38A4,
ALOXE3, STK10, PLXNB2, SERPINF2, BRDT, SLC22A1, NAPA, CPN2, SLC6A1, APOA2, MAP3K11, ITIH3, ZNF79, TPRA1, CTSF, KLKB1, ACTN3, C4BPB, RTN2, PAPSS2, FOXI1, LECT2, CALCR, SYNGR4, SCARB1,
SLC38A1, SYBU, APOB, PON3, TMPRSS4, CSRP3, SCGB2A2, APOBEC3A, CKM, HOXD3, CYP2C9, INSL3, FRS3, HSD17B6, PRMT2IP, YIPF3, APOA1, SLC38A2, NUCB1, PLOD3, PWWP3A, SULT2A1, TCP11, UBQLN3, SRY,
POPDC3, SLC10A1, CACNG4, IRF3, HABP2, NR1I3, OVOL2, MEST, TMEM97, SUN1, THY1, NFE2L1, CCL16, INHBE, SLC1A5, UPB1, HSPA5, F10, APOBEC2, PDHA2, GSK3B, C9, BRAP, HK3, NUPR1,
USP27X, MB, SERPINA10, CYB5R1, DDX41, HNRNPH3, PTPN14, PDGFA, CRELD2, STRN4, XBP1, EEF1A2, ATG101, PPP2R3B, BAAT, ABCB4, SLC2A2, NMNAT2, SLC43A3, ROBO1, VNN2, CYP2E1, TBC1D17, TULP2, FOXA2,
PNPO, CDK5RAP3, AQP9, REEP1, CELSR3, DCAF15, MYO9B, KLK10, PSORS1C1, SEL1L, PHLDA2, ARHGAP28, NBR1, PACS1, P4HA2, SLCO3A1
